Chd7 Mutated Charge Sox10 GSE72726 1
Mus musculus, Enrichr library RNAseq Automatic GEO Signatures Mouse

Study: GSE72726
Set type: genes differentially expressed between conditions of a GEO RNA-seq study

Up-regulated or higher (250):
Col26a1, Gm5611, Arl4c, Hfm1, Gm5786, Sez6, Egfl6, Gpc5, Cdca3, Lmcd1, 4930555G01Rik, Gm11281, Fam171a2, Rec8, Prune1, Zfp433, Mast1, Lgals7, Mab21l2, Pcsk9, Zscan18, Ptpn13, Gng4, Ppp2r2b, Gm10036,
Btg3, Tmem150c, Rab3b, Cpne5, Plppr1, Ntn1, Epha8, Tdg, Islr2, Zbtb7c, Pcdha6, Tmem181a, Extl1, Slc8a2, Rps3a1, Slc15a2, Myo16, Lyrm7, Gabrg3, Igsf21, Lypd6, Sbk1, Kcne5, Gm12444, Lck,
Gm20683, Sdc3, Vstm2l, Gm14681, Ablim3, Trim67, Gm12892, Hmga1b, Cdh4, Rac3, Ndufa12, Hmgb1-ps2, Pcdhga9, Mgat5b, Mcm6, Cdh24, Tmem222, Tmem44, Ttpa, Lingo1, Lgalsl, Etv4, Rsph3b, Tdrd5, Lingo3,
Fzd2, Psmb5, Kcnip3, Gsg1l, Tmem132c, Rrm2, Mzt1, Dapk1, Tfap2b, Igfbp2, Fancg, Tubb3, Mrps10, Cbln4, Spsb3, Prrt4, Slc1a3, Amn, AI464131, Pcdha7, Cnih2, Vill, Trim62, Mdga1, Rps4l,
Cxadr, Tubb2b, Gnal, Col11a1, Gprin1, Gap43, Rps2, L1cam, Hmgn2, Dpysl3, Asic2, Ecel1, Tekt4, Arhgdig, Ppp1r3e, Errfi1, Zkscan17, Rasgef1c, Btbd9, Samd10, Efna3, Slc6a11, Gm7964, Nnat, Hspa8,
Rnf19b, Ube2ql1, Sema4b, Insl3, Nhsl3, Gm12346, AW551984, Mboat7, Fat2, Olfm1, Mid1-ps1, Gstm1, Lfng, Hs3st4, Armcx6, H2-T10, Fam177a2, Rps7, Fxyd6, Nudt19, Hpcal1, Ly6h, Syt17, Rnf26, Mid1,
Mims2, Dynlt1b, Dpysl5, Fam131c, Hif3a, Ttll2, Pax2, Atp6v0e2, Eps8l1, Lsm11, Clmp, Entpd4, Entpd4b, Lmo3, Shtn1, Erdr1x, Smpd3, Nxpe4, Inpp5f, Tmem181b-ps, Glra2, S100a10, Vcp, Caskin1, Kcnip1,
Fcrl2, Zfp521, Crmp1, Myo7a, Frmpd1, Grm3, Actr3-ps, St8sia2, Gsto1, Srsf12, Npcd, Drc12, Txnip, Meis2, Cgref1, Asic4, Lypd6b, Ryr1, Mturn, Fam177a, B4galt2, Plppr3, Cdhr1, Adgrl2, Ubash3b,
Lix1, Cd300lg, Mfge8, Uqcc6, Socs2, Gpr153, Gm8121, Per1, Pak6, Cartpt, Pgk1-rs7, Hcn4, Gm12901, Adamts17, Dnah2, Gabra5, Samd14, Id2, Nr1d1, Gm7206, Slit1, Fhod3, Slc7a5, Sfn, Prr5,
H1f2, Psd, Pcdhb9, Sorcs2, Nptxr, Dzip1, Hoxc12, Rab3d, Dynlt1a, Ndrg2, Slc1a4, Gm16867, Gm8226, Gm13394, Fchsd1, Kpna2, Cbs, Cdkn1a, Hoxd11, Ror2, Gm45234, Emp2, Stk32b, Rab11b-ps2, Capza1

Down-regulated or lower (250):
2610021A01Rik, 2810047C21Rik1, 4930522L14Rik, A930033H14Rik, Acy3, Adam1a, Adamts4, Adamtsl2, Adamtsl5, Adi1, Adss1, Ago3, AK157302, Amd2, Apln, Aspa, Atg4c, Atp10b, Atp8b1, Baz1a, BC002163, Bcas1, Bche, Birc2, Bmp4,
Capza1-ps1, Cav1, Ccl19-ps4, Ccl27al, Ccr6, Cd59a, Cd82, Cdh19, Cep97, Cfap54, Chi3l1, Chn2, Cldn11, Clk1, Clk4, Cnksr3, Cpm, Cryab, Cyp27a1, Cyp2d22, Dbh, Dbndd2, Depdc1b, Depdc7, Dhrs7,
Dmpk, Dmrta1, Eif3s6-ps4, Ell2, Eml1, Enpp2, Erbb3, Ermn, Evi2a, Fah, Fam13c, Fam227b, Fam53b, Fbxo32, Fgd3, Fhl3, Fndc1, Fxyd3, G2e3, Gabra2, Galnt6, Gdpd3, Gem, Gjc3, Gm10259,
Gm10600, Gm13301, Gm13302, Gm13410, Gm14391, Gm14410, Gm15459, Gm16589, Gm20479, Gm20878, Gm2163, Gm2427, Gm29397, Gm3099, Gm31520, Gm3375, Gm3508, Gm37240, Gm3883, Gm3962, Gm42878, Gm42933, Gm43302, Gm4631, Gm5436,
Gm5575, Gm5798, Gm5828, Gm5874, Gm5898, Gm6728, Gm6828, Gm6969, Gm7233, Gm7361, Gm7658, Gm7984, Gm8116, Gm8750, Gm8774, Gpr17, Gpr37, Gsn, H2-D1, H2-T13, H2af-ps2, Hdhd3, Hic1, Hr, Hsp25-ps1,
Il11ra3, Inf2, Inppl1, Islr, Itch, Itgb4, Itih6, Jam3, Jcad, Kcne4, Kcnj2, Kdm7a, Kif13b, Klhdc7a, Klhl30, Klhl4, Lima1, Lpar1, Lrat, Lrrc17, Lrrc55, Mcam, Mfap4, Mmut, Mobp,
Mog, Mpc1-ps, Mrto4-ps2, Mtf1, Mybpc1, Myo1d, Ndufa12-ps, Neu4, Nfe2l3, Nfya, Nipal4, Nod1, Arc, Cnp, Olig1, Opalin, Id3, P2ry13, Parvb, Pcdhb6, Pcdhga5, Pcdhgb8, Pdlim2, Phlda1, Phldb1,
Pik3r3, Pla2g4e, Pld1, Plekhh1, Plxnb3, Ppwd1, Prickle1, Prom1, Prrx1, Psmc3ip, Rab7b, Rbm12b1, Rbpj-ps3, Rffl, Rnf26rt, RP23-179K7.3, RP23-325D10.3, RP24-229E19.1, Rps3a2, Rps3a3, Rsph1, Rtkn2, S1pr5, Sema3b, Senp8,
Septin4, Sft2d1rt, Sh3d19, Sh3tc2, Shisal1, Slain1, Slc16a1, Slc31a2, Slc37a1, Slc45a3, Slc47a1, Slc7a11, Smad7, Spata31f1a, Srpk3, Srsf3-ps, Sycp1, Sytl2, Tdg-ps, Tdg-ps2, Tex52, Tgfb3, Thap2, Tjap1, Tlr6,
Tmeff2, Tmem278, Tmod1, Tmt1a, Tppp, Trav3-3, Trim59, Tspan2, Ubb-ps, Usp54, Vcp-rs, Vmn1r190-ps, Ypel2, Zbtb7b, Zdhhc9, Zeb2, Zfp1007, Zfp160, Zfp459, Zfp605, Zfp62, Zfp658, Zfp862-ps, Zfp882, Zkscan7
